Organism: Homo sapiens
Source: Harmonizome dataset CMAP Signatures of Differentially Expressed Genes for Small Molecules
Set type: small molecule perturbation
Association: gene-small molecule associations by differential expression of gene following small molecule perturbation
Measurement: gene expression by microarray

Increased expression (98):
- ACTN2 (actinin alpha 2)
- AKAP7 (A-kinase anchoring protein 7)
- APOLD1 (apolipoprotein L domain containing 1)
- ARHGEF17 (Rho guanine nucleotide exchange factor 17)
- ATOSB (atos homolog B)
- BTBD8 (BTB domain containing 8)
- C4BPA (complement component 4 binding protein alpha)
- CAMK4 (calcium/calmodulin dependent protein kinase IV)
- CASQ2 (calsequestrin 2)
- CBX8 (chromobox 8)
- CCDC28B (coiled-coil domain containing 28B)
- CFAP68 (cilia and flagella associated protein 68)
- CLEC5A (C-type lectin domain containing 5A)
- COBLL1 (cordon-bleu WH2 repeat protein like 1)
- COL1A1 (collagen type I alpha 1 chain)
- CYLD (CYLD lysine 63 deubiquitinase)
- DAPK3 (death associated protein kinase 3)
- DYNC1LI2 (dynein cytoplasmic 1 light intermediate chain 2)
- EIF2S2 (eukaryotic translation initiation factor 2 subunit beta)
- ELAVL3 (ELAV like RNA binding protein 3)
- ELSPBP1 (epididymal sperm binding protein 1)
- EMP1 (epithelial membrane protein 1)
- EPHB1 (EPH receptor B1)
- FBLN1 (fibulin 1)
- FCN2 (ficolin 2)
- FLOT1 (flotillin 1)
- GABRA5 (gamma-aminobutyric acid type A receptor subunit alpha5)
- GNRH1 (gonadotropin releasing hormone 1)
- GPATCH4 (G-patch domain containing 4 (gene/pseudogene))
- GPR143 (G protein-coupled receptor 143)
- H2BC10 (H2B clustered histone 10)
- HIGD2A (HIG1 hypoxia inducible domain family member 2A)
- HOXA4 (homeobox A4)
- HROB (homologous recombination factor with OB-fold)
- ICA1 (islet cell autoantigen 1)
- IGFBP5 (insulin like growth factor binding protein 5)
- IGFBP6 (insulin like growth factor binding protein 6)
- ING1 (inhibitor of growth family member 1)
- KCNAB1 (potassium voltage-gated channel subfamily A regulatory beta subunit 1)
- KEL (Kell metallo-endopeptidase (Kell blood group))
- LAMP1 (lysosome associated membrane protein 1)
- LINC03124 (long independently transcribed non-coding RNA 3124)
- MADCAM1 (mucosal vascular addressin cell adhesion molecule 1)
- MAGEA6 (MAGE family member A6)
- MAPKBP1 (mitogen-activated protein kinase binding protein 1)
- MID1 (midline 1)
- MSI1 (musashi RNA binding protein 1)
- MUC3B (mucin 3B, cell surface associated)
- MUC5AC (mucin 5AC, oligomeric mucus/gel-forming)
- MYB (MYB proto-oncogene, transcription factor)
- MYBPC3 (myosin binding protein C3)
- MYOF (myoferlin)
- NR2E3 (nuclear receptor subfamily 2 group E member 3)
- NR6A1 (nuclear receptor subfamily 6 group A member 1)
- NUDT18 (nudix hydrolase 18)
- OLFM1 (olfactomedin 1)
- OMG (oligodendrocyte myelin glycoprotein)
- OSBPL7 (oxysterol binding protein like 7)
- PIAS1 (protein inhibitor of activated STAT 1)
- PIP4K2B (phosphatidylinositol-5-phosphate 4-kinase type 2 beta)
- PLSCR3 (phospholipid scramblase 3)
- PLXNA3 (plexin A3)
- PPP2R1B (protein phosphatase 2 scaffold subunit Abeta)
- PPP2R5B (protein phosphatase 2 regulatory subunit B'beta)
- PSMB9 (proteasome 20S subunit beta 9)
- RBMS2 (RNA binding motif single stranded interacting protein 2)
- RMND5A (required for meiotic nuclear division 5 homolog A)
- RPL10 (ribosomal protein L10)
- RPS4Y1 (ribosomal protein S4 Y-linked 1)
- RUNX1 (RUNX family transcription factor 1)
- S100A13 (S100 calcium binding protein A13)
- S100A7 (S100 calcium binding protein A7)
- SELENOP (selenoprotein P)
- SERPINA5 (serpin family A member 5)
- SFTPB (surfactant protein B)
- SH3BP2 (SH3 domain binding protein 2)
- SHOX2 (SHOX homeobox 2)
- SKI (SKI proto-oncogene)
- SLC35E2A (solute carrier family 35 member E2A (pseudogene))
- SLC49A3 (solute carrier family 49 member 3)
- SNCA (synuclein alpha)
- SNHG14 (small nucleolar RNA host gene 14)
- SNX29 (sorting nexin 29)
- SUGP1 (SURP and G-patch domain containing 1)
- SV2B (synaptic vesicle glycoprotein 2B)
- SVEP1 (sushi, von Willebrand factor type A, EGF and pentraxin domain containing 1)
- SYK (spleen associated tyrosine kinase)
- SYNJ2 (synaptojanin 2)
- TAF6L (TATA-box binding protein associated factor 6 like)
- TAF7L (TATA-box binding protein associated factor 7 like)
- TCP11L1 (t-complex 11 like 1)
- TFEB (transcription factor EB)
- TIMP3 (TIMP metallopeptidase inhibitor 3)
- TMCC2 (transmembrane and coiled-coil domain family 2)
- TRMT44 (tRNA methyltransferase 44 homolog)
- TUBA3D (tubulin alpha 3d)
- VAMP5 (vesicle associated membrane protein 5)
- WHRN (whirlin)

Decreased expression (98):
HTR1F, GPR87, SP1, DAGLA, NEAT1, SLC16A6, NAG18, SLC2A11, DNAJC3, BBC3, RNF125, SMPDL3B, EIF2S3, IFI6, OSMR, FLJ21369, GNA13, RPL23AP32, OPRPN, PDE8B, ADGRE5, GNG3, GEMIN8, UBQLN4, INPP5J,
RNF122, HMOX1, HP1BP3, ERCC4, FMOD, SLC67A1-AS, ITGA3, RASSF8, ABCC2, PLEKHF1, HYI, ITIH2, SUZ12P1, ELP3, CHML, NKAIN1, TPCN1, ZNF430, TUT1, SAMD9, UNC93B1, OR1D2, TEP1, VIPR1, PLPPR1,
FURIN, MYL5, VWA1, RAB3D, GTF2H3, KDM5C, XRCC2, GUSBP3, SPRYD7, ALG12, NPY4R, ZFTRAF1, DNAJC22, OSGIN1, PRRG4, RAMP1, MVD, NFKBIL1, GINS4, SPACA9, GTF3C5, CYP26A1, TRIM16, ZNF747, IFT140,
RCAN3, RNF19A, AOC2, RUSC2, RALGPS2, HOOK1, DAPP1, H1-3, EMSY, MICAL1, DOK5, SETD1A, DVL1, ZNF446, ZNF219, GAMT, CRMP1, CDADC1, HTR1E, CLSPN, ZNF652, CD82, ACVR2B

Set: etifenin-4117
